Organism: Homo sapiens
Source: Enrichr library LINCS L1000 Chem Pert
Set type: genes differentially expressed after treatment with a drug or compound
Resource: https://clue.io/

Up-regulated or higher (16):
- IPO9 (importin 9)
- CDC14B (cell division cycle 14B)
- CCNC (cyclin C)
- DUSP7 (dual specificity phosphatase 7)
- CCND1 (cyclin D1)
- CASKIN2 (CASK interacting protein 2)
- OXA1L (OXA1L mitochondrial inner membrane insertase)
- PKLR (pyruvate kinase L/R)
- PLCE1 (phospholipase C epsilon 1)
- CEP76 (centrosomal protein 76)
- EDA (ectodysplasin A)
- DEFB1 (defensin beta 1)
- TJAP1 (tight junction associated protein 1)
- PDE4DIP (phosphodiesterase 4D interacting protein)
- CPD (carboxypeptidase D)
- SYNE2 (spectrin repeat containing nuclear envelope protein 2)

Down-regulated or lower (23):
- CRYGC (crystallin gamma C)
- ARID5B (AT-rich interaction domain 5B)
- ASIC2 (acid sensing ion channel subunit 2)
- SGF29 (SAGA complex associated factor 29)
- CRYGA (crystallin gamma A)
- ACSBG1 (acyl-CoA synthetase bubblegum family member 1)
- COPE (coat protein complex I subunit epsilon)
- TRIM2 (tripartite motif containing 2)
- CHD8 (chromodomain helicase DNA binding protein 8)
- C2 (complement C2)
- CENPS (centromere protein S)
- CRYGB (crystallin gamma B)
- DSG2 (desmoglein 2)
- GYPA (glycophorin A (MNS blood group))
- RAC2 (Rac family small GTPase 2)
- FDFT1 (farnesyl-diphosphate farnesyltransferase 1)
- P4HTM (prolyl 4-hydroxylase, transmembrane)
- CDKN2D (cyclin dependent kinase inhibitor 2D)
- SH3BP5 (SH3 domain binding protein 5)
- SYNGR3 (synaptogyrin 3)
- B9D2 (B9 domain containing 2)
- AKT1 (AKT serine/threonine kinase 1)
- MTERF3 (mitochondrial transcription termination factor 3)

Set: CPC013 PC3 6H-hy-10181-10.0
